# AC-75-LR63_0.01uM

Organism: Homo sapiens
Source: Harmonizome dataset NIBR DRUG-seq U2OS MoA Box Gene Expression Profiles
Set type: drug perturbation
Association: gene-drug perturbation associations by differential expression of gene following drug perturbation
Measurement: gene expression by RNA-seq

Dose=0.01uM, N-(1-benzoylpiperidin-4-yl)-2-chloro-N-phenylacetamide, covalent modifier of catalytic cysteine of pro-CASP8 and pro-CASP10 targeting CASP8, CASP10 (Novartis, 129051185)

Increased expression (1):
- OTOP2 (otopetrin 2)

Link: https://pubchem.ncbi.nlm.nih.gov/compound/129051185
